Gene list: Bortezomib_NCI-H1792
Species: Homo sapiens
Database: Harmonizome dataset Tahoe Therapeutics Tahoe 100M Perturbation Atlas
Description: Bortezomib perturbation in NCI-H1792 cell line (Tahoe Therapeutics)
Set type: drug perturbation
Association: gene-drug perturbation associations by differential expression of gene following drug perturbation
Measurement: gene expression by RNA-seq

Increased expression (100):
HSP90AA1, CXCL8, GNGT1, UBC, DST, SNX29, HSPA1A, HSP90AB1, TUSC3, MAP1B, UBR3, EXOC6B, TXNRD1, CXCL5, HSPA8, SQSTM1, KIF1B, ABTB2, TRIO, DYNC1H1, PSMD14, MACF1, KIAA1217, BICD1, AKAP12,
ABHD3, GBE1, ADAMTS12, UBR4, ZSWIM6, MGST1, PSMD1, DYNC1I1, NIBAN1, EXOC4, PCDHB16, KIF21A, MED13, NEDD4L, SLC7A11, HSPA1B, DLGAP3, ITPR1, ASAP1, DNAJB1, ANXA1, ASPH, RPTOR, TNKS, NRCAM,
GCNT2, VCP, KLC1, RABGAP1L, GPATCH2L, FAM219A, CLIP1, HUWE1, PIR, ZNF804A, ZEB1, UMAD1, LRBA, AADAC, THBD, LRRFIP2, NPLOC4, GLIS3, SLMAP, LRP1B, CDH13, SLC39A11, LHFPL2, NAA25, SUPT6H,
CACNA2D3, PAPPA, USP14, BIRC6, RPS6KC1, HECW1, SEPTIN9, YWHAG, PSMB7, CDKAL1, NRG1, MLLT11, PSMD2, KCMF1, SDK1, ITGB3, SLC44A5, L3MBTL4, PSMD11, LARP4B, SOD2, HSPH1, GCLC, TPST1, EHBP1

Decreased expression (100):
- VIM (vimentin)
- GAPDH (glyceraldehyde-3-phosphate dehydrogenase)
- HSP90B1 (heat shock protein 90 beta family member 1)
- TMSB10 (thymosin beta 10)
- NAMPT (nicotinamide phosphoribosyltransferase)
- PTMA (prothymosin alpha)
- MT2A (metallothionein 2A)
- PDE4D (phosphodiesterase 4D)
- FTL (ferritin light chain)
- HSPA5 (heat shock protein family A (Hsp70) member 5)
- RPLP1 (ribosomal protein lateral stalk subunit P1)
- GOLGA4 (golgin A4)
- STC1 (stanniocalcin 1)
- BASP1 (brain abundant membrane attached signal protein 1)
- SERPINE1 (serpin family E member 1)
- HIF1A (hypoxia inducible factor 1 subunit alpha)
- ELL2 (elongation factor for RNA polymerase II 2)
- RICTOR (RPTOR independent companion of MTOR complex 2)
- GPRC5A (G protein-coupled receptor class C group 5 member A)
- FNDC3B (fibronectin type III domain containing 3B)
- P4HB (prolyl 4-hydroxylase subunit beta)
- RPL35A (ribosomal protein L35a)
- RBM39 (RNA binding motif protein 39)
- CD55 (CD55 molecule (Cromer blood group))
- EIF1 (eukaryotic translation initiation factor 1)
- RPS6 (ribosomal protein S6)
- RPS19 (ribosomal protein S19)
- RPS8 (ribosomal protein S8)
- NDRG1 (N-myc downstream regulated 1)
- ERO1A (endoplasmic reticulum oxidoreductase 1 alpha)
- PITPNC1 (phosphatidylinositol transfer protein cytoplasmic 1)
- ZNF292 (zinc finger protein 292)
- RPL32 (ribosomal protein L32)
- IER3 (immediate early response 3)
- MARCKS (myristoylated alanine rich protein kinase C substrate)
- RPS29 (ribosomal protein S29)
- LMAN1 (lectin, mannose binding 1)
- NCOA7 (nuclear receptor coactivator 7)
- KDM3A (lysine demethylase 3A)
- RPLP2 (ribosomal protein lateral stalk subunit P2)
- COXFA4L3 (cytochrome c oxidase associated subunit FA4L3)
- RPL31 (ribosomal protein L31)
- PDIA3 (protein disulfide isomerase family A member 3)
- RPL12 (ribosomal protein L12)
- RPS21 (ribosomal protein S21)
- RPL23 (ribosomal protein L23)
- LOX (lysyl oxidase)
- RBMS3 (RNA binding motif single stranded interacting protein 3)
- PABPC1 (poly(A) binding protein cytoplasmic 1)
- RPLP0 (ribosomal protein lateral stalk subunit P0)
- OGA (O-GlcNAcase)
- UBR5 (ubiquitin protein ligase E3 component n-recognin 5)
- RPL36 (ribosomal protein L36)
- RPL37A (ribosomal protein L37a)
- S100A6 (S100 calcium binding protein A6)
- RPL34 (ribosomal protein L34)
- RBPJ (recombination signal binding protein for immunoglobulin kappa J region)
- RPS12 (ribosomal protein S12)
- CD44 (CD44 molecule (IN blood group))
- RPS3 (ribosomal protein S3)
- RPS24 (ribosomal protein S24)
- UGCG (UDP-glucose ceramide glucosyltransferase)
- RPL17-C18orf32 (RPL17-C18orf32 readthrough)
- RPL11 (ribosomal protein L11)
- RPS13 (ribosomal protein S13)
- RPL28 (ribosomal protein L28)
- PARP8 (poly(ADP-ribose) polymerase family member 8)
- FAM13A (family with sequence similarity 13 member A)
- YBX3 (Y-box binding protein 3)
- GNAS (GNAS complex locus)
- EGR1 (early growth response 1)
- RPL9 (ribosomal protein L9)
- SLC38A1 (solute carrier family 38 member 1)
- RPL5 (ribosomal protein L5)
- MINDY2 (MINDY lysine 48 deubiquitinase 2)
- HAS2 (hyaluronan synthase 2)
- RAB1A (RAB1A, member RAS oncogene family)
- WDR45B (WD repeat domain 45B)
- RAB27B (RAB27B, member RAS oncogene family)
- EFNA5 (ephrin A5)
- TMEM263 (transmembrane protein 263)
- NR3C1 (nuclear receptor subfamily 3 group C member 1)
- RPS23 (ribosomal protein S23)
- RPS25 (ribosomal protein S25)
- WSB1 (WD repeat and SOCS box containing 1)
- PTPN12 (protein tyrosine phosphatase non-receptor type 12)
- MAP3K2 (mitogen-activated protein kinase kinase kinase 2)
- CLEC1B (C-type lectin domain family 1 member B)
- KDM2A (lysine demethylase 2A)
- LDHA (lactate dehydrogenase A)
- RPL19 (ribosomal protein L19)
- EDIL3 (EGF like and discoidin domains 3)
- FHIP1A (FHF complex subunit HOOK interacting protein 1A)
- IFI16 (interferon gamma inducible protein 16)
- RPS16 (ribosomal protein S16)
- RPS5 (ribosomal protein S5)
- PTPN14 (protein tyrosine phosphatase non-receptor type 14)
- KMT2E (lysine methyltransferase 2E (inactive))
- CALR (calreticulin)
- CSGALNACT1 (chondroitin sulfate N-acetylgalactosaminyltransferase 1)
